DNAJB11
Homo sapiens, Harmonizome dataset CM4AI KOLF21J CRISPRi Gene Perturbation Atlas

DnaJ (Hsp40) homolog, subfamily B, member 11. This gene encodes a soluble glycoprotein of the endoplasmic reticulum (ER) lumen that functions as a co-chaperone of binding immunoglobulin protein, a 70 kilodalton heat shock protein chaperone required for the proper folding and assembly of proteins in the ER. The encoded protein contains a highly conserved J domain of about 70 amino acids with a characteristic His-Pro-Asp (HPD) motif and may regulate the activity of binding immunoglobulin protein by stimulating ATPase activity. [provided by RefSeq, Mar 2014] (NCBI Entrez Gene Database, 51726)

Set type: gene perturbation
Association: gene-gene perturbation associations by differential expression of gene A following perturbation of gene B
Measurement: gene expression by RNA-seq

Increased expression (211):
H2AC1, FAM153A, TMEM233, NXPE1, CSNK2A2IP, RGN, DKK2, S100A14, TAS2R46, GNGT2, TSHZ1, FGD2, GAL3ST2, FGF4, CFAP107, RNF227, UNC13C, OR2B6, MYBPC3, HORMAD1, ZNF467, MILR1, AKR1C2, HGD, SLC46A3,
PI16, OR5B12, NPAP1, DSG3, PAX7, CEP295NL, TREML2, PROX2, KRT77, BMP3, XCL2, CHRNB2, SERTM1, CHRNA10, ADAT3, CLEC5A, FABP12, SIGLEC7, ASPA, ANKRD34A, HAS1, PTGER4, DEFB124, OR1L8, LCN12,
BOLA2, CARD16, SPMIP1, FMOD, CEACAM5, SMLR1, TBC1D3L, TBC1D3B, RSPH4A, IFIT1B, TNFSF8, KRT80, DUSP9, LITAFD, EXOC1L, C17orf113, LOC124906010, IRAG2, GBP3, LTB4R2, SIM1, ASB9, FOXC2, TTR, PTP4A1,
VSX2, PCDHA3, RAB44, TBX22, TSSK4, GJA9, UPK3A, CYP3A4, SLC45A2, PNPLA1, CAPN8, CCR4, GJD2, ARMS2, C6orf118, OR2L2, SH3TC2, CD5, PHOX2A, CLRN1, HHATL, CEBPE, NXNL1, DNAH12, SUPT20HL1,
HBE1, APLNR, EHF, FNDC9, PALMD, CPO, ZMYND15, PRSS57, PRR15L, ALOX15B, C5AR2, CLRN2, WFDC8, C11orf16, CFB, SYT5, ESPNL, FAIM2, ZFP42, GCGR, PSG2, LHX3, GPR68, EPGN, PCDHA13,
ZCCHC12, HRCT1, IL1A, P2RY13, HUS1B, CLEC4G, CARD9, ABCA10, CLCA2, RNASE6, CLCA4, CEACAM21, PGM5, EIF3CL, ST18, TTC36, TPH1, LPO, IL17B, GREM1, DDX4, CACNG3, FUT5, RNASE9, VTCN1,
ASCL3, KRTAP10-5, NRP2, IGSF22, ANAPC1, SIGLEC15, AKAP6, PSPN, NOL10, TPM4, ZBTB18, PLEKHG5, PDE6D, CDK11A, MTMR4, EXOC4, ELK4, ADAMTS16, WDR72, ATP23, TSC22D2, DNAH7, MXD4, RSAD2, IFI16,
CYP2B6, MICU3, R3HCC1, HERPUD2, FAM90A1, REP15, ST3GAL3, CDKN2AIP, INSYN1, MTHFR, WDR3, KCNK7, PGBDF, TMEM182, TNRC6C, CCDC106, MAP1LC3B, SFPQ, PYCARD, GNAQ, LGALSL, ERO1A, PAXIP1, FOXA3, NRSN2,
AP4B1, PLA2G15, NSUN3, KANSL2, KLHL17, SLC35F5, SLC30A8, WDR45, WDR73, CACUL1, ACP5

Decreased expression (113):
- CCDC175 (coiled-coil domain containing 175)
- DEGS2 (delta 4-desaturase, sphingolipid 2)
- GABRB2 (gamma-aminobutyric acid type A receptor subunit beta2)
- TSGA10IP (testis specific 10 interacting protein)
- FAM43B (family with sequence similarity 43 member B)
- ASIC1 (acid sensing ion channel subunit 1)
- BMP8A (bone morphogenetic protein 8a)
- TFF3 (trefoil factor 3)
- COMMD3 (COMM domain containing 3)
- RAPSN (receptor associated protein of the synapse)
- GABBR2 (gamma-aminobutyric acid type B receptor subunit 2)
- KCNH4 (potassium voltage-gated channel subfamily H member 4)
- TBX15 (T-box transcription factor 15)
- ANXA9 (annexin A9)
- RASSF10 (Ras association domain family member 10)
- SPINT4 (serine peptidase inhibitor, Kunitz type 4)
- ZNF804A (zinc finger protein 804A)
- IQCC (IQ motif containing C)
- TNFSF4 (TNF superfamily member 4)
- CYP2A13 (cytochrome P450 family 2 subfamily A member 13)
- ENPP3 (ectonucleotide pyrophosphatase/phosphodiesterase 3)
- ZNF285 (zinc finger protein 285)
- VXN (vexin)
- SLC7A10 (solute carrier family 7 member 10)
- TBCE (tubulin folding cofactor E)
- SLC2A2 (solute carrier family 2 member 2)
- LMNTD1 (lamin tail domain containing 1)
- IMPG1 (interphotoreceptor matrix proteoglycan 1)
- OSTN (osteocrin)
- EXOC3L1 (exocyst complex component 3 like 1)
- TMIE (transmembrane inner ear)
- MEP1B (meprin A subunit beta)
- UPK3B (uroplakin 3B)
- IL4I1 (interleukin 4 induced 1)
- KCNJ15 (potassium inwardly rectifying channel subfamily J member 15)
- ACSM1 (acyl-CoA synthetase medium chain family member 1)
- STAB1 (stabilin 1)
- TMEM204 (transmembrane protein 204)
- OR2F1 (olfactory receptor family 2 subfamily F member 1)
- ALS2CL (ALS2 C-terminal like)
- DGCR6 (DiGeorge syndrome critical region gene 6)
- DRD3 (dopamine receptor D3)
- UBXN10 (UBX domain protein 10)
- CFAP126 (cilia and flagella associated protein 126)
- CNGB1 (cyclic nucleotide gated channel subunit beta 1)
- LDLRAD2 (low density lipoprotein receptor class A domain containing 2)
- RAI2 (retinoic acid induced 2)
- NANOGP8 (Nanog homeobox retrogene P8)
- SCUBE3 (signal peptide, CUB domain and EGF like domain containing 3)
- CNTN3 (contactin 3)
- PLXDC1 (plexin domain containing 1)
- MIEF2 (mitochondrial elongation factor 2)
- ABCD4 (ATP binding cassette subfamily D member 4)
- CTSH (cathepsin H)
- HACD4 (3-hydroxyacyl-CoA dehydratase 4)
- CD200R1L (CD200 receptor 1 like)
- NOCT (nocturnin)
- SLC15A2 (solute carrier family 15 member 2)
- SPRED1 (sprouty related EVH1 domain containing 1)
- MARVELD1 (MARVEL domain containing 1)
- DLC1 (DLC1 Rho GTPase activating protein)
- SPACA9 (sperm acrosome associated 9)
- SLC12A1 (solute carrier family 12 member 1)
- C1orf202 (chromosome 1 open reading frame 202)
- DNAJC28 (DnaJ heat shock protein family (Hsp40) member C28)
- PYGO1 (pygopus family PHD finger 1)
- RDH13 (retinol dehydrogenase 13)
- GTF2H2 (general transcription factor IIH subunit 2)
- NUFIP1 (nuclear FMR1 interacting protein 1)
- SCYL1 (SCY1 like pseudokinase 1)
- ZNF592 (zinc finger protein 592)
- FAM228B (family with sequence similarity 228 member B)
- BOC (BOC cell adhesion associated, oncogene regulated)
- TLR5 (toll like receptor 5)
- OR2A5 (olfactory receptor family 2 subfamily A member 5)
- FANK1 (fibronectin type III and ankyrin repeat domains 1)
- NPIPB7 (nuclear pore complex interacting protein family member B7)
- KCND1 (potassium voltage-gated channel subfamily D member 1)
- ZNF829 (zinc finger protein 829)
- MELK (maternal embryonic leucine zipper kinase)
- MAP9 (microtubule associated protein 9)
- NODAL (nodal growth differentiation factor)
- TSPAN17 (tetraspanin 17)
- RNF152 (ring finger protein 152)
- PCDHGB6 (protocadherin gamma subfamily B, 6)
- MSR1 (macrophage scavenger receptor 1)
- ASRGL1 (asparaginase and isoaspartyl peptidase 1)
- AASDH (aminoadipate-semialdehyde dehydrogenase)
- ACTB (actin beta)
- ILDR2 (immunoglobulin like domain containing receptor 2)
- RASGEF1A (RasGEF domain family member 1A)
- VIPR1 (vasoactive intestinal peptide receptor 1)
- NEMF (nuclear export mediator factor)
- EFTUD2 (elongation factor Tu GTP binding domain containing 2)
- ASF1B (anti-silencing function 1B histone chaperone)
- PTPRU (protein tyrosine phosphatase receptor type U)
- NKAIN3 (sodium/potassium transporting ATPase interacting 3)
- MAP1S (microtubule associated protein 1S)
- ARHGEF33 (Rho guanine nucleotide exchange factor 33)
- C11orf68 (chromosome 11 open reading frame 68)
- C19orf84 (chromosome 19 open reading frame 84)
- EMC1 (ER membrane protein complex subunit 1)
- H2AC13 (H2A clustered histone 13)
- ANKRD35 (ankyrin repeat domain 35)
- NPB (neuropeptide B)
- TCF15 (transcription factor 15)
- TUNAR (transmembrane neural differentiation associated intracellular calcium regulator)
- PPP1R3F (protein phosphatase 1 regulatory subunit 3F)
- LRIF1 (ligand dependent nuclear receptor interacting factor 1)
- UBXN7 (UBX domain protein 7)
- CFAP96 (cilia and flagella associated protein 96)
- ABHD11 (abhydrolase domain containing 11)
- CTSA (cathepsin A)
